Organism: Homo sapiens
Source: Harmonizome dataset CMAP Signatures of Differentially Expressed Genes for Small Molecules
Set type: small molecule perturbation
Association: gene-small molecule associations by differential expression of gene following small molecule perturbation
Measurement: gene expression by microarray

Increased expression (99):
A4GALT, ADRB1, AKT2, ALDH3A1, ALDH5A1, AP4E1, APPBP2, ATP9A, AZGP1, BRF1, CD160, CD177, CD22, CD84, CDC42, CFP, CHMP6, CNTFR, CTDSPL, DDAH2, DESI2, DGKI, DNAH3, DNAI2, DNAJB12,
DPT, DPY19L1P1, DRC4, EFR3B, EGOT, ENPP1, FAM30A, FGF18, FOXO4, GPATCH4, GRM4, GSN-AS1, H1-0, H2AC18, H2BC4, HAO2, HES1, HIPK3, HLA-DPA1, HOXB3, IFNA21, ITGA2B, KLK5, LCMT2, LIMD2,
MASP1, MBOAT2, MCTP2, MED14, MFAP3L, MIR22HG, MOXD1, MTHFR, NBR2, OR2B2, PBX2, PCSK5, PDX1, PLAAT2, PLN, POLR2L, PPP5C, PRB4, PTGDS, RASSF8, REM1, RHBDF1, RPL23AP53, SEMG2, SIGLEC1,
SLC17A7, SLC5A3, SLC7A8, SLCO2A1, SNAPC2, SNX13, SRRM2, STK3, SULF1, SWAP70, SYN2, TAS2R14, TEAD3, TEF, TFF2, TM4SF1, TMEM63A, TNFRSF9, TNFSF18, TPM3, TRPS1, WNT16, WWTR1, ZNF34

Decreased expression (98):
ABHD4 ADAM15 ADGB AGT AP5S1 APBB3 BEST1 BHMT2 BTBD18 BTBD8 CACNB4 CD9 CDK20 CNN1 COPG2IT1 COQ6 CTAGE9 CXCL2 CYP2W1 CYP7B1 DAGLA DSCAM EBF2 ERCC4 FAM106A
FBXL7 FCGR1A FRMPD1 GNRH1 GPATCH2L GPR35 GRPR H3C11 HDAC7 HOXC10 HOXD10 HSPA1L IBSP IFIT1 IFT140 IFT22 ITGA10 JAM3 KCNN4 KLK11 KPTN KRT12 LIN7A LINC00260 LOC57399
LY6D MMP9 MUC2 MYBL1 MYH15 N4BP2L2-IT2 NCS1 NFKBIB NOD1 NPFFR1 NPPB PAK1 PCBP4 PELP1 PFN2 PLAT PLEKHS1 PMFBP1 PPCDC PPT2 PRR7 RAB17 RAB3A RAB3IL1 SCRT1
SFRP5 SIGLEC15 SIX3 SLC16A4 SLC25A10 SLITRK5 SMR3B STAG3L4 TANC2 TBXAS1 TCTN2 TESK1 TFDP3 THEM6 TIAM2 TOM1 TRPC5 VWA1 ZNF177 ZNF280A ZNF385D ZNF408 ZNF675

Gene list: benzthiazide-2989
